BRD-K39987650_-666_MCF7_6.0_h_10.0_um
Homo sapiens, Harmonizome dataset LINCS L1000 CMAP Signatures of Differentially Expressed Genes for Small Molecules

Set type: small molecule perturbation
Association: gene-small molecule associations by differential expression of gene following small molecule perturbation
Measurement: gene expression by L1000 assay

Increased expression (26):
1060P11.3 BRD4 CCN2 CENPE CLU DUSP1 EZR FGF13 FOS KDM3A NKTR NTS OGT PNISR PRRC2C PUM1 RBMS1 RPL38 SERPINB2 SFRP1 SLC22A4 SRRM2 STOM TCF7L2 THBS1
ZMYM2

Decreased expression (19):
CCNF, FEZ1, BLNK, IGL, PIK3R1, ANP32A, DNM1L, CCND2, BCHE, SLC37A4, IGKV4-1, TRAPPC4, SKP2, F12, IGKV1-5, NRN1, THYN1, H2AX, CXCL13
